# BRD-K99545815_PF-562271_MDAMB231_3_h_1.11_um

Organism: Homo sapiens
Source: Harmonizome dataset LINCS L1000 CMAP Signatures of Differentially Expressed Genes for Small Molecules
Set type: small molecule perturbation
Association: gene-small molecule associations by differential expression of gene following small molecule perturbation
Measurement: gene expression by L1000 assay

Increased expression (49):
- TIMP1 (TIMP metallopeptidase inhibitor 1)
- H1-0 (H1.0 linker histone)
- MAOB (monoamine oxidase B)
- HBB (hemoglobin subunit beta)
- CCL20 (C-C motif chemokine ligand 20)
- SET (SET nuclear proto-oncogene)
- C7 (complement C7)
- 1060P11.3
- CST3 (cystatin C)
- GJA1 (gap junction protein alpha 1)
- ID1 (inhibitor of DNA binding 1)
- SPARC (secreted protein acidic and cysteine rich)
- EMP1 (epithelial membrane protein 1)
- IFI6 (interferon alpha inducible protein 6)
- PID1 (phosphotyrosine interaction domain containing 1)
- EIF1AY (eukaryotic translation initiation factor 1A Y-linked)
- MS4A1 (membrane spanning 4-domains A1)
- DDX3Y (DEAD-box helicase 3 Y-linked)
- TMSB15A (thymosin beta 15A)
- RGCC (regulator of cell cycle)
- USP9Y (ubiquitin specific peptidase 9 Y-linked)
- SPARCL1 (SPARC like 1)
- APLP2 (amyloid beta precursor like protein 2)
- CSTA (cystatin A)
- IGFBP5 (insulin like growth factor binding protein 5)
- KRT6A (keratin 6A)
- RPS4Y1 (ribosomal protein S4 Y-linked 1)
- CA2 (carbonic anhydrase 2)
- SDC4 (syndecan 4)
- SLC16A1 (solute carrier family 16 member 1)
- IRAG2 (inositol 1,4,5-triphosphate receptor associated 2)
- ALCAM (activated leukocyte cell adhesion molecule)
- COL3A1 (collagen type III alpha 1 chain)
- KDM5D (lysine demethylase 5D)
- VWF (von Willebrand factor)
- MT1E (metallothionein 1E)
- SERPINA1 (serpin family A member 1)
- IL1R2 (interleukin 1 receptor type 2)
- CPE (carboxypeptidase E)
- IFI44 (interferon induced protein 44)
- SERPINE2 (serpin family E member 2)
- TSPAN7 (tetraspanin 7)
- DDIT4 (DNA damage inducible transcript 4)
- CD44 (CD44 molecule (IN blood group))
- SLC6A8 (solute carrier family 6 member 8)
- IGFBP2 (insulin like growth factor binding protein 2)
- COL6A2 (collagen type VI alpha 2 chain)
- SYNE2 (spectrin repeat containing nuclear envelope protein 2)
- MAOA (monoamine oxidase A)

Decreased expression (39):
ADGRG6 ADRB2 AGR2 AMIGO2 BASP1 CCNF CHD7 CHIC2 CITED2 COL5A1 CX3CR1 DDX3X DKK1 ETV1 FGF1 FZD2 GZMB HEXIM1 IRS2 JADE2 MBP MERTK NAV3 NOTCH1 NUP62
OXTR PLAAT3 PLAT PLK2 PRKCA PUDP RPP38 SCGB2A2 SHTN1 SMC1A SPINK1 TBC1D4 TFF1 TNS3
